Organism: Homo sapiens
Source: Enrichr library LINCS L1000 Chem Pert
Set type: genes differentially expressed after treatment with a drug or compound
Resource: https://clue.io/

Up-regulated or higher (46):
ACSL1, APAF1, ARG2, BABAM2, BAZ2A, BRD4, BUB1, C11orf71, C2orf68, CASKIN2, CBFA2T2, CBLL1, CCDC59, CCDC88A, CCNA2, CCNH, CD3G, CD4, CDK10, CHERP, COPZ1, DEFB126, FBXL12, FRS2, FZD7,
GBX1, GREM2, GRK3, ISL1, MAP2K2, MEIS3P1, MT1G, MTMR7, NBR1, NCR3, PIK3R3, POU5F1P4, PRCP, PSME2, RASGRF1, TBC1D31, TFDP1, TRIB3, TRIM13, ZNF862, ZNF91

Down-regulated or lower (74):
- CCL5 (C-C motif chemokine ligand 5)
- EHMT1 (euchromatic histone lysine methyltransferase 1)
- CHD7 (chromodomain helicase DNA binding protein 7)
- TBPL1 (TATA-box binding protein like 1)
- HTR3A (5-hydroxytryptamine receptor 3A)
- NALF1 (NALCN channel auxiliary factor 1)
- DDX28 (DEAD-box helicase 28)
- PLSCR2 (phospholipid scramblase 2)
- ABCA5 (ATP binding cassette subfamily A member 5)
- DKK3 (dickkopf Wnt signaling pathway inhibitor 3)
- ATP2C1 (ATPase secretory pathway Ca2+ transporting 1)
- NUDT21 (nudix hydrolase 21)
- GRB7 (growth factor receptor bound protein 7)
- CARMIL1 (capping protein regulator and myosin 1 linker 1)
- HNRNPAB (heterogeneous nuclear ribonucleoprotein A/B)
- HDAC6 (histone deacetylase 6)
- FAM149B1 (family with sequence similarity 149 member B1)
- AAK1 (AP2 associated kinase 1)
- GAPDH (glyceraldehyde-3-phosphate dehydrogenase)
- LINC01565 (long independently transcribed non-coding RNA 1565)
- CDC40 (cell division cycle 40)
- ACSBG1 (acyl-CoA synthetase bubblegum family member 1)
- DTNB (dystrobrevin beta)
- PRPF18 (pre-mRNA processing factor 18)
- NPR2 (natriuretic peptide receptor 2)
- PPP2R5D (protein phosphatase 2 regulatory subunit B'delta)
- SMNDC1 (survival motor neuron domain containing 1)
- BAHCC1 (BAH domain and coiled-coil containing 1)
- GNA11 (G protein subunit alpha 11)
- BHLHE40 (basic helix-loop-helix family member e40)
- IPO7 (importin 7)
- EMC7 (ER membrane protein complex subunit 7)
- ZC3H7B (zinc finger CCCH-type containing 7B)
- SOX11 (SRY-box transcription factor 11)
- AQP1 (aquaporin 1 (Colton blood group))
- ABCA6 (ATP binding cassette subfamily A member 6)
- PLS1 (plastin 1)
- PYY (peptide YY)
- C10orf95 (chromosome 10 open reading frame 95)
- CTNNA1 (catenin alpha 1)
- FAM153A (family with sequence similarity 153 member A)
- PHKB (phosphorylase kinase regulatory subunit beta)
- APMAP (adipocyte plasma membrane associated protein)
- CLN8 (CLN8 transmembrane ER and ERGIC protein)
- HLA-DMA (major histocompatibility complex, class II, DM alpha)
- PTPRC (protein tyrosine phosphatase receptor type C)
- ACTL7A (actin like 7A)
- B4GALT7 (beta-1,4-galactosyltransferase 7)
- ATRAID (all-trans retinoic acid induced differentiation factor)
- APBB2 (amyloid beta precursor protein binding family B member 2)
- GAL (galanin and GMAP prepropeptide)
- DICER1 (dicer 1, ribonuclease III)
- ANO10 (anoctamin 10)
- AKR1B1 (aldo-keto reductase family 1 member B)
- ADAMTS8 (ADAM metallopeptidase with thrombospondin type 1 motif 8)
- SIRT3 (sirtuin 3)
- ISYNA1 (inositol-3-phosphate synthase 1)
- AHNAK (AHNAK nucleoprotein)
- HLTF (helicase like transcription factor)
- GABRR2 (gamma-aminobutyric acid type A receptor subunit rho2)
- CCR9 (C-C motif chemokine receptor 9)
- NR0B1 (nuclear receptor subfamily 0 group B member 1)
- SLC29A1 (solute carrier family 29 member 1 (Augustine blood group))
- CA4 (carbonic anhydrase 4)
- CHMP6 (charged multivesicular body protein 6)
- PLEKHH3 (pleckstrin homology, MyTH4 and FERM domain containing H3)
- XBP1 (X-box binding protein 1)
- LOX (lysyl oxidase)
- CAPG (capping actin protein, gelsolin like)
- AMACR (alpha-methylacyl-CoA racemase)
- SH3BP5 (SH3 domain binding protein 5)
- BBIP1 (BBSome interacting protein 1)
- ENDOU (endonuclease, poly(U) specific)
- NABP1 (nucleic acid binding protein 1)

Set: CPC013 HCC515 6H-hy-10992-10.0
